TMEM86B
Homo sapiens, CM4AI KOLF21J CRISPRi Gene Perturbation Atlas, Harmonizome

Up-regulated genes (242):
OLIG3, STEAP4, DRC5, ERVV-2, GOLGA8T, CD160, CARD18, CER1, SLC16A6, CHI3L1, MPZL1, STAU1, MUCL1, PDE1B, SPMAP2L, RANBP2, NFAM1, FAM229A, PARP3, MICOS10-NBL1, SLFN11, CTC1, FANCM, MYOCOS, AKAP19,
RIPPLY2, C1orf162, SACK1E, PGA5, AKR1B15, PPME1, DUSP26, MSX2, PTPRH, TIGD3, OSBP2, VGLL4, FNDC7, ATP6V1E2, CATSPERZ, PRSS54, CELA2A, CRX, NEU4, IL1RAPL1, VWA3A, ASB4, LBHD1, OR2A7, PPP1R3A,
SERPINE3, CFAP99, MAST2, GIPR, LRTM3, FGD6, GOLGA8K, CD109, KLF2, OR51M1, FGF16, ZSCAN20, GPBAR1, LRRC10B, ADAMTS10, PDIA2, SLC6A7, CYP4F12, IGFL3, SPDYE11, NLRP5, POU4F1, TREML1, SFRP5, GAD2,
LIMS3, SLC28A3, TMEM116, C19orf67, SPINT3, MYOM3, IQCB1, RNASE3, KCNE4, ZNF345, GOLGA6A, NOM1, MYBPHL, SLC26A11, CSF1R, RASA4, ISM2, ADGRE3, ZNF608, NTRK1, NAT2, FOXJ1, KLHL1, IL12A, AQP6,
KCNA7, PPP6C, ABTB1, SHISA3, ZNF470, KCNV1, DNAJB13, FGB, LOC102724877, LRRD1, SIM1, KAZALD1, ASCL2, MED15, UGT2A1, CES5A, TRPC7, NHLH1, IL21R, MOBP, NT5C1B, PNO1, ZNF263, PENK, DMRTB1,
CTDSPL, SMCO1, LGSN, SLC46A3, GRIN1, CCDC9B, AMH, KAT6A, FCHSD1, SNU13, PCDHB11, ECM1, GABRR3, HEATR9, DEDD2, EPHB1, SLC22A16, SYT5, GPRC5A, GLYATL1B, SPEGNB, QNG1, SCN2B, SPAG6, TRPM8,
PARVG, OR10A6, DUSP29, SIRT5, AXDND1, TEX35, VWA3B, ZNF98, RAB7B, OR10G3, NR5A2, C22orf23, ALG10B, CNR2, LAMP1, RORC, ZNF662, RFX6, KASH5, MAB21L1, REN, FOXB1, CIMAP1A, MUSK, ANKRD2,
CHIC2, OPRK1, FUT5, RAB3C, KCNJ5, TAS1R1, CLEC3A, ADAM29, ZFP1, ATP5PO, GATA5, UGT3A1, ID3, SYCE1, TMIGD2, IFNE, CXCL2, AOC1, NRROS, H4C14, PCDHGB3, CLEC19A, LRRC55, NKPD1, MOSMO,
CRB1, NPC1L1, CD5, SNAI1, AKNAD1, AHSG, FAM181B, DMBT1, SPDYE4, LY6G6C, SOX3, OTP, IFIT1B, OR10R2, HAUS4, HDLBP, PNLDC1, SCML4, CRH, LIPJ, USP5, KCNK10, PRSS38, NEBL, HIC1,
KCND3, CCDC166, PADI6, CGB7, ZBTB42, ZBTB7A, CCDC178, ZXDB, GRK1, OR56A3, ITIH4, ADAMTSL2, PDE6C, SDR9C7, ELOVL6, CSNK2A2IP, SDSL
